Organism: Homo sapiens
Source: Harmonizome dataset Tahoe Therapeutics Tahoe 100M Perturbation Atlas
Set type: drug perturbation
Association: gene-drug perturbation associations by differential expression of gene following drug perturbation
Measurement: gene expression by RNA-seq

Increased expression (100):
- PLEC (plectin)
- AKAP12 (A-kinase anchoring protein 12)
- FLNB (filamin B)
- MAP4K4 (mitogen-activated protein kinase kinase kinase kinase 4)
- LAMC2 (laminin subunit gamma 2)
- AHNAK (AHNAK nucleoprotein)
- ITPRID2 (ITPR interacting domain containing 2)
- MYH9 (myosin heavy chain 9)
- POTEF (POTE ankyrin domain family member F)
- UBC (ubiquitin C)
- LAMA4 (laminin subunit alpha 4)
- LOC112694756 (uncharaterized LOC112694756)
- ARPC1B (actin related protein 2/3 complex subunit 1B)
- HMGA2 (high mobility group AT-hook 2)
- ATP2B4 (ATPase plasma membrane Ca2+ transporting 4)
- ABL2 (ABL proto-oncogene 2, non-receptor tyrosine kinase)
- KLK10 (kallikrein related peptidase 10)
- MUC17 (mucin 17, cell surface associated)
- SEMA3C (semaphorin 3C)
- DSPP (dentin sialophosphoprotein)
- RASAL2 (RAS protein activator like 2)
- HSPA8 (heat shock protein family A (Hsp70) member 8)
- PSD3 (pleckstrin and Sec7 domain containing 3)
- MPRIP (myosin phosphatase Rho interacting protein)
- ABTB2 (ankyrin repeat and BTB domain containing 2)
- AKAP13 (A-kinase anchoring protein 13)
- SLC38A2 (solute carrier family 38 member 2)
- SRRM2 (serine/arginine repetitive matrix 2)
- ZSWIM6 (zinc finger SWIM-type containing 6)
- KCNK1 (potassium two pore domain channel subfamily K member 1)
- TRIO (trio Rho guanine nucleotide exchange factor)
- PIP4K2A (phosphatidylinositol-5-phosphate 4-kinase type 2 alpha)
- HSP90AB1 (heat shock protein 90 alpha family class B member 1)
- HIVEP2 (HIVEP zinc finger 2)
- CD44 (CD44 molecule (IN blood group))
- TXNIP (thioredoxin interacting protein)
- MYOF (myoferlin)
- SPTBN1 (spectrin beta, non-erythrocytic 1)
- MACF1 (microtubule actin crosslinking factor 1)
- BCAR3 (BCAR3 adaptor protein, NSP family member)
- LHFPL2 (LHFPL tetraspan subfamily member 2)
- ASAP2 (ArfGAP with SH3 domain, ankyrin repeat and PH domain 2)
- CORO1C (coronin 1C)
- GRB10 (growth factor receptor bound protein 10)
- LRRFIP1 (LRR binding FLII interacting protein 1)
- ATP2B1 (ATPase plasma membrane Ca2+ transporting 1)
- DOCK5 (dedicator of cytokinesis 5)
- CHST11 (carbohydrate sulfotransferase 11)
- NDRG1 (N-myc downstream regulated 1)
- HDAC9 (histone deacetylase 9)
- TM4SF1 (transmembrane 4 L six family member 1)
- ASAP1 (ArfGAP with SH3 domain, ankyrin repeat and PH domain 1)
- MSN (moesin)
- ACTN4 (actinin alpha 4)
- FLNA (filamin A)
- SAMD4A (sterile alpha motif domain containing 4A)
- MBNL1 (muscleblind like splicing regulator 1)
- ANXA2 (annexin A2)
- PPP1R15A (protein phosphatase 1 regulatory subunit 15A)
- NPSR1 (neuropeptide S receptor 1)
- ITGA6 (integrin subunit alpha 6)
- RPL3 (ribosomal protein L3)
- ETS1 (ETS proto-oncogene 1, transcription factor)
- SEPTIN9 (septin 9)
- ERBIN (erbb2 interacting protein)
- CD59 (CD59 molecule (CD59 blood group))
- FNDC3B (fibronectin type III domain containing 3B)
- LPP (LIM domain containing preferred translocation partner in lipoma)
- LDHA (lactate dehydrogenase A)
- TGM2 (transglutaminase 2)
- PITPNC1 (phosphatidylinositol transfer protein cytoplasmic 1)
- PALM2AKAP2 (PALM2 and AKAP2 fusion)
- HDLBP (high density lipoprotein binding protein)
- ITPR3 (inositol 1,4,5-trisphosphate receptor type 3)
- PARD6B (par-6 family cell polarity regulator beta)
- RAPH1 (Ras association (RalGDS/AF-6) and pleckstrin homology domains 1)
- TMEM164 (transmembrane protein 164)
- ABTB3 (ankyrin repeat and BTB domain containing 3)
- CAB39 (calcium binding protein 39)
- GAPDH (glyceraldehyde-3-phosphate dehydrogenase)
- CALM2 (calmodulin 2)
- EGFR (epidermal growth factor receptor)
- RAB7A (RAB7A, member RAS oncogene family)
- AHNAK2 (AHNAK nucleoprotein 2)
- ITGA2 (integrin subunit alpha 2)
- DSG2 (desmoglein 2)
- NCOR2 (nuclear receptor corepressor 2)
- RCOR1 (REST corepressor 1)
- SLC35F3 (solute carrier family 35 member F3)
- INTS6 (integrator complex subunit 6)
- TNIP1 (TNFAIP3 interacting protein 1)
- SRGAP1 (SLIT-ROBO Rho GTPase activating protein 1)
- MICAL2 (microtubule associated monooxygenase, calponin and LIM domain containing 2)
- SDC1 (syndecan 1)
- SGMS2 (sphingomyelin synthase 2)
- INPP4B (inositol polyphosphate-4-phosphatase type II B)
- EFNB2 (ephrin B2)
- GOLGA3 (golgin A3)
- YWHAB (tyrosine 3-monooxygenase/tryptophan 5-monooxygenase activation protein beta)
- S100A10 (S100 calcium binding protein A10)

Decreased expression (100):
TMSB10 FTH1 FTL IGFBP3 CD55 DDX60L ANTXR2 TPT1 LMO7 HMGA1 B2M ARPC1A YWHAZ RPL35A SKAP2 TPM4 PTMA STK39 ARF4 MTDH CLMP RPS27 PLAUR NAMPT HLA-A
F3 RPLP1 PTPRR P4HA1 RPS13 RPL34 SLMAP RPS8 GULP1 GNAS FAM107B ARID4B TXNRD1 NT5C3A KIF5B UBA6 IFI16 BIRC6 JMJD1C HSP90B1 RPS6 FNBP4 AP3B1 RPL37A S100A6
PIK3C2A KDM5B DHRS9 LMTK2 ZCCHC7 RABGAP1L RPL27A KDM3A KDM2A OXR1 ADAM17 PIAS1 SEMA4B ACBD3 SEPTIN7 RBPJ TXNDC11 KANSL1 KMT2E MINDY2 LUC7L GCC2 NCOA3 EIF5B RPS21
GPRC5A STAU1 WSB1 PUM2 ARL6IP1 TMC5 MACO1 CANX TAOK3 GOLGA4 THOC2 CDCP1 NEK7 WASF2 RPL31 USP3 AKAP9 MARK3 GARS1 XRN1 PCMTD1 KCMF1 RESF1 FSCN1 YME1L1

Gene list: Lidocaine (hydrochloride)_AsPC-1
Lidocaine (hydrochloride) perturbation in AsPC-1 cell line (Tahoe Therapeutics)
